# Droperidol-94 mg/kg in CMC-Rat-Heart-1d

Organism: Rattus norvegicus
Source: Enrichr library DrugMatrix
Set type: genes differentially expressed in rat or human cells and tissues after a compound
Resource: https://ntp.niehs.nih.gov/drugmatrix/

Up-regulated or higher (326):
Atp5f1d, Mrps9, Copz1, Psmd2, Tnnt2, Atp6v1c1, Acaa2, Sgta, Idh3g, Tmem41a, Isg20l1, C20h6orf136, Phldb1, Sln, Raly, Rpl10, Plec, Adprhl1, Mpst, Decr1, Fmc1, Ndufa10l1, Scn1b, Arhgap21, Il11ra1,
Serping1, Suclg1, Slc6a8, Luc7l2, Tle5, Isoc2b, Aqp7, Tpt1, Csrp3, Slc12a7, Snx33, Nit1, Fam162a, Tst, Hrg, Ciapin1, Cyb5b, Mrpl16, Ndufb7, Ttc1, Hmga2, Clic5, Ddx24, Rpl10a, Myadml2,
Akr1a1, Sorbs1, Jup, Lamp1, Eif4ebp1, Psmc4, Psmd3, Acat1, Cryab, Septin4, Prdx2, Tnni3, Dnlz, Rpl29, Psme1, Lias, Gnao1, Nop53, Trim63, Lamtor1, Mrpl30, Prodh1, Dpp7, Armc10, Cox6a2,
Trim72, Pabir1, Tsc22d1, Anxa5, Tmem126a, Ankrd9, Atp5mc1, Khk, Furin, Srrm2, Plaat3, Atp5po, Trappc6a, Nf1, Rpl6, Rpsa, Scn4a, Bag6, Ibsp, Mrps16, Rpl39, Ugp2, Habp4, Pitpnb, Ubxn6,
Hspb6, Pdk1, Etf1, Ckm, Rps17, Penk, Ubr4, Ndufa3, Rarres2, Tacr1, Kmt2b, Rnf114, Nexn, Acss2, Fth1, Eif2s1, Mrps14, Acadvl, Ppa1, Smtn, Ndufb10, Mrpl45, Dhrs7c, Akap17a, Usf2,
Gpx3, Apoe, Cox10, LOC100125365, Ldb3, Hrc, Plxnb1, Ddx1, Hprt1, Bach1, Ivd, Med1, Nsa2, Kmt5c, Acads, Grpel1, Maf1, Lgals1, Psmc1, Dhdds, Mvk, Popdc2, Rps11, Immt, Bag3,
Adra1b, Ndufaf8, Chkb, Fbln2, Samm50, Rnaset2, Gstp1, Lamtor2, Rps15, Glod5, Sars1, Perp, Psma4, Slc25a30, Slc4a1ap, Mfn1, Arid2, Rrad, Gda, H1f0, Mypn, Spop, Prph, Afg3l2, Adora3,
Coq7, Qki, Inhbe, Ndufb8, Tpcn1, Psmd11, Abhd18, Ywhag, Hspa8, Hipk2, Eif3g, Tcf4, Gatad2b, Ccnd2, Aifm1, Akr1b1, Pitpnm1, Ipo13, Nrbp2, Man2c1, Pts, Cisd3, Cbx6, Ptp4a3, Ypel3,
Fahd2a, Rpl32, Csnk1d, RGD1561181, Dhrs11, Wbp2, Oas1k, Apoo, Ip6k1, Banf1, Coq10a, Mgat3, Pgp, Cuta, Rpl12, Stmp1, Dram2, Fam98a, Phospho1, Kdelr1, Dcxr, Spink8, Pdk2, Map1a, Ivns1abp,
Trak2, Tmem38a, Bsg, Ap2m1, Pklr, Ldhb, Mmp14, Man1c1, Mylk3, Araf, Obscn, Akap8l, Psmd4, Tpm1, Zfp219, Alpk3, Gbe1, Abcf1, Usp2, Pecr, Eef2, Mrps35, Mlycd, Irf9, Bap1,
Kcna2, Cipc, Tln1, Rps3a, Mbd3, Plpp7, Pdrg1, Pnpla2, Ybx1, S100a4, Nisch, Rd3l, Itgb1bp2, Mmp2, Acadl, Mmp15, Ezh1, Ptgds, Mif, Eif5, Clic2, Tatdn2, S100a1, Clybl, Vps51,
Lzts2, Lman1, Ccdc12, Chst10, Htra3, Uqcc2, Smad5, Cox18, Son, Mybpc3, Puf60, Etfb, Psmb3, Atp2b1, Mfge8, Ucp2, Sert1, Cmtr1, Ndufs7, Naxe, Bud31, Pdlim3, Mrpl42, Marchf6, Crat,
Csde1, Klf9, Pxmp2, Clu, Psmc2, C1h19orf81, Bola1, Capn15, Pacsin3, Mrps23, Ndufa5, Use1, Urgcp, Cox8b, Ntmt1, Rexo2, Lama4, Swi5, Rps10, Atp5mf, Kcnt1, Coa5, Fbxw5, Hhatl, Pkp2,
Tns1

Down-regulated or lower (273):
Ppp2ca, Txnip, Rps8, Anp32e, Mtus1, Col5a1, Rtl8a, Phb2, Mrps5, Cnn3, Mrpl41, Tuba1b, Ankrd10, Myadm, Tnni3k, Alas2, Slc30a9, Snw1, Bzw1, Ppp1r3c, Lmcd1, P4hb, Il2rg, Bzw2, Shmt2,
Abi1, Hmgn3, Cd36, Fkbp1a, Ndufv2, Hk1, Atp5pb, Acadm, C17h6orf62-ps1, Ube2b, Bmal1, Cox17, Nid2, Ldhal1, Hnrnpk, Chmp5, Baat, Fndc3b, Pla2g5, Dcn, Dlat, Tfrc, Plat, Tubb4b, Ndufb5,
Nrep, Adamts1, Ccng1, Gnb1, Hadhb, Tspan12, Cd1d1, Fam174a, Tmcc2, Tpm4, Nedd4, Cltc, G0s2, Sesn1, Pmp22, Sec11a, Cox5a, Canx, Itgb1, Wdr13, Uba2, Atp5mc3, Inpp5a, Slc38a2, Mxd4,
Babam2, Tmem65, Golga7, Ece1, Tbca, LOC685548, Vegfa, Nudt4, Tsen34, Kiaa1191, Sdhd, Bckdhb, Col6a1, Ybx3, Rps19, Cfl1, Flna, Cggbp1, Dynll1, Enc1, Btbd1, Zfand6, Myl3, Pole4, Rnpep,
Tcp1, Prdx1, Kcnk3, Sdhb, Vim, Cav1, RT1-Da, Smim3, Pcolce, Clns1a, Polr2f, Mgp, Atp1b1, Pacc1, Rtn1, Ttn, Slc2a4, Rnf10, Rpl23, Ankrd13c, Calm3, Ccdc80, Rhoc, Hacd1, Alas1,
Dusp7, Lum, Sparc, Ubl3, Tmed2, Col4a5, Cdc42, Gsta2, Sox18, Atp5mc2, Eef1b2, Ppfibp1, Ifngr1, Acta2, Cisd1, Sdcbp, Adam15, Gask1b, Stard7, Cycs, Tln2, Pnrc2, Ldha, Arl6ip5, Vdac3,
Pnrc1, Cavin1, Vdac2, Timm8a1, Pdk4, Tagln, Ddit4l, Itm2c, Depp1, Thada, Tob2, Fhl2, Dennd5a, Rbbp7, Schip1, Ciao2b, Rcan2, Fbln5, Ppp1cb, Scn7a, Ltbp4, Aldh6a1, Col6a3, Hsbp1, Casq2,
Tgm2, Usp28, S100a16, Ndufb11, Mdh2, Prps1, Nnt, Wls, Plaa, Rps20, Kdelr2, Tspan3, Dstn, Zfp36l1, Ndfip1, Ywhah, Chpt1, Slain2, Apln, Col5a3, Fhl1, Igfbp3, Mrps7, Hibadh, Fermt2,
Pcbp1, Ccn2, Txn1, Snx3, LOC690109, Mlip, Fat1, Pgap6, Rab21, Sub1, Tubb5, Timm17a, Eln, Lypla2, Akt1, Emc10, Hnrnpa1, Sptbn1, Anxa1, Ndel1, Npm1, Col4a1, Tram1, Sorbs2, Wsb2,
Klhl41, Cs, Loxl1, Rheb, Gclm, Rbpms, Bri3, Egln3, Postn, Mpc1, Rock2, Fblim1, Ccn3, Timm23, Igfbp5, Degs1, Atad1, Pnp, Ctbp1, Selenop, Itga7, Egln1, Tagln2, Selenof, Prkar2a,
Gyg1, Tjp1, Cavin2, Copa, Actr10, Lmod2, Pde4dip, Paqr6, Arf4, Sypl1, Pln, Calm2, Atp5f1a, Ythdf3, Mrfap1, Slc25a3, Tpm2, Hnrnpm, Gja1, Cdc50a, Rack1, Nomo1, Cd48
